Gene list: GSE89018_12_v_2_cry2_mouse
Species: Mus musculus (genes given as human orthologs)
Database: Harmonizome dataset RummaGEO Gene Perturbation Signatures
Description: r143 wildtype mouse embryonic fibroblast hours dexamethasone vs r143 cry2 knockout mouse embryonic fibroblast hours dexamethasone (RummaGEO, )
Study: GSE89018
Link: https://rummageo.com/term-search?q=GSE89018
Set type: gene perturbation
Association: gene-gene perturbation associations by differential expression of genes across RNA-seq samples from NCBI GEO
Measurement: gene expression by RNA-seq

Increased expression (1278):
RPS6KA1, SHROOM4, TGIF2, FOXQ1, SYT8, TUT4, MCC, IGSF1, TICRR, CDC25B, CKB, KIAA1549, MYBL2, CDK2, MEIS2, SCRIB, LBR, MCM3, IQGAP3, BAIAP2L2, APBB1, MTSS1, TTK, EYA1, CFTR,
NOTCH1, SPIDR, ZRANB3, RAD54L, HASPIN, TTC3, H2AC19, SFRP1, HMMR, SMCHD1, XNDC1N, NEXMIF, ELFN1, RANBP17, LGALS9, CDCA2, SPC24, XRCC6, PTPRZ1, CCHCR1, KNL1, SUZ12, NT5DC2, RASGRP3, ENY2,
TFRC, BRIP1, COL4A5, PCYT1B, CDC6, SLC16A7, CASP2, DBF4, RGL3, CXADR, PLAT, TTYH3, COTL1, SLC7A2, TYMS, TOP3A, DCLRE1A, TSHZ2, USP1, CENPK, CENPS, TEDC2, MYOCD, NRM, E2F8,
VASH2, ACACA, SRSF2, ZIC2, DUSP18, H3C1, KIF15, CACNA1A, KPNA2, NPHP4, CBX5, ST13, SHCBP1, SHROOM2, TMEM267, RFX3, PAXIP1, POLA2, SH3BGR, TBC1D16, LMTK3, MCM2, TGFBRAP1, CDH16, DUT,
HS6ST1, KIF22, ARHGAP36, TRIM36, LRRC17, ANO8, SLC25A10, CEP89, GTF3A, GPSM2, FBXO5, BOLA1, CEP135, NASP, OIP5, PTBP2, RPS6KA5, CDK2AP1, KDM2B, CYRIA, RAB33A, ANKH, ATR, TSEN2, CENPQ,
EEIG1, PTCHD4, DHCR7, PRRG1, RRM1, SH2D4A, CNTROB, NAPEPLD, GPC3, SLC1A5, TSSK6, RBBP4, H2AX, WWC1, PLEKHH2, PCP4L1, CMTM7, MKI67, CDC45, H1-0, CPPED1, RANBP1, NOG, DLX1, MCRS1,
TMED4, NSMAF, HHIP, KIAA0586, NUP205, NUDT5, FMR1, NRDE2, PCNT, ACAA2, ACTG2, COA3, ZNF703, PTRH2, EPB41, PPHLN1, CROT, ARHGAP19, PID1, GRM8, POLR2A, CACNA1C, TMEM109, EXO1, KAT2A,
HCFC1, ITGB3, LPIN1, ATM, MALRD1, CRYZ, PPIP5K2, PALD1, C6orf132, SYT11, PCBP2, MME, PLPBP, HNRNPAB, NPAS2, MEX3A, LHX6, AHCY, DCLK1, PPDPF, SLCO4A1, TIA1, CCND2, HMGN2, EZR,
OBSL1, SLC12A2, CIT, AHR, COMP, CCNA2, SKP2, BRCA1, SLTM, SEMA3C, ALG6, MASTL, CALHM5, TOP2A, SENP1, POPDC3, UMPS, H1-4, DNMT1, OSBPL6, LRRCC1, SBK1, CCNE1, PITX2, PRIM1,
MIPOL1, MEX3B, CSNK1E, ERCC6L, SKA1, ALDH16A1, ORC1, REEP1, WSCD1, DONSON, NTN3, N4BP2, SOX11, DHRS7, H2AC4, RPA1, PXMP2, CENPM, HIRIP3, RANGAP1, TIPE1, FAM131B, KDM1A, DNER, SHMT1,
CKAP2L, CTHRC1, BCL2, RUVBL2, RRM2, SASS6, NPR3, LHX9, RCOR2, FOXA1, UBE2E3, IL23R, STC2, ARID2, ABCB7, TARBP2, GNG10, TP53, POC1B, NELL2, ZNF740, SAAL1, JPT2, CHEK1, LPAR2,
CHAF1B, ADAMTS7, EEFSEC, NUP93, SMC2, RCC1, PAQR9, ARID1A, TAF1D, ARHGAP24, SPICE1, GRK3, KIF20B, NFKB1, ZNF367, PUS7L, TMOD2, RAD51C, POLE, TEAD2, C8orf76, NSD2, SLC43A1, ARMC10, LDHB,
GOLM2, PANX1, FNDC1, ILF3, CBX6, SACK1D, PDPR, MRE11, MIEF1, ARHGAP6, GABPA, RASA3, FRMD5, INTS10, WDR19, PCNA, MSH2, N4BP3, SPP1, SLC12A7, COL4A4, TROAP, EDA2R, JOSD1, TSPAN12,
HMGB2, ADAMTS20, MUTYH, DDIAS, AFF3, MAPK4, B4GALNT4, APOLD1, CBX3, RIF1, HMGXB4, DLGAP5, GPM6B, CCNE2, SLC25A13, DCHS1, HAUS1, ADCK5, PSAT1, LACC1, SAPCD2, CYBRD1, PDLIM4, WBP11, GINS4,
FKBP4, SOX6, CCDC22, PBK, SRSF3, SPDL1, ASPNAT, DKK1, GFRA1, DTX4, XPO1, TIMELESS, SIPA1L1, RPA3, CDCA3, CENPA, LRWD1, KIF23, PTGIS, NIPBL, PTMA, KANSL2, PAK4, TRMT2A, PRR33,
RGS17, PHOSPHO1, FSAF1, CUL4B, JAG1, CENPE, GTF2IRD1, LMOD3, RFC2, PCLAF, NTAQ1, UBE2C, MEF2C, PRR5, CCL17, CHST2, RTTN, ME2, ELOVL6, ST6GALNAC2, SET, TWSG1, CCT5, PSRC1, ID1,
NDC80, CSE1L, CHN1, FST, KIF4A, TPST1, SLC43A3, RASSF2, STXBP4, PSMC3IP, ZIC5, DOCK7, PLAC8, TPRG1, C15orf62, NKD1, CDON, SSRP1, SLC38A1, AGRN, CALCOCO1, CHLSN, HMGB1, TRPS1, STMN2,
TONSL, SUB1, ITSN1, SMTN, IGFBP4, BUB1, KIF20A, ARLN, FANCD2, GEN1, NUP85, FZD3, STMN1, SATB1, ST8SIA2, DRAM1, GYPC, STIL, ALG10, NSMCE1, CRMP1, DOCK11, NDC1, SERPINE2, SLBP,
KIAA1755, TECR, POLD1, ABCA9, FOXJ1, SYNE3, PKP2, MPPED2, LMO7, APCDD1, CMC2, ADGRB2, CARD10, EIF3L, MCM6, PDE10A, PDS5B, ITPKB, GPR39, SDC1, TP53I11, HAUS5, GTF3C1, BEX2, ADAMTSL1,
SRL, TMEM98, ANKS1B, TSPAN7, PCOLCE2, CCDC150, DROSHA, MYCN, PPIP5K1, DGLUCY, PATZ1, NLRC3, SRSF4, PAX8, RYR3, XRN2, GRHL3, HNRNPM, ADORA1, CYP39A1, KIF18A, COL4A3, TMEM35A, PARP2, IFT172,
FOXM1, PLCG1, NUP188, IL17RC, CTXN1, SLC5A3, SH3BGRL2, PAPSS1, FOXN3, ELMOD2, WDR45, HSPB2, RASGEF1B, DDX11, TMEM44, BUB1B, ADGRA2, SHANK3, NONO, CDIN1, PSCA, LRRC42, PIDD1, STXBP6, CYLD,
YEATS2, ZNF22, RBM38, PLXNB1, C4orf46, FLRT3, POLD3, BST1, TMEM132E, PPIL1, XYLT1, CERCAM, TARS3, SLF1, H1-1, HNRNPA2B1, PPP1R9A, SF3A3, CENPU, ZNF704, ZGRF1, RIN3, SLC38A4, SKA3, CDH24,
ETV4, SPATS2, RETREG1, TFPI, ETAA1, WDHD1, CRACD, DEPDC1B, ACKR3, MDH1, RNF130, DTL, CIP2A, FOXA2, CACNA1G, CILK1, COL4A6, ASF1B, GRIK5, GINS1, EPHB4, SUCLG2, IMPA2, MCPH1, SNRPA1,
MATCAP1, SPC25, MXD3, EPHB2, CEP72, SEPTIN6, NSMCE2, SYT1, MCM7, MOB3B, MELK, FIGNL2, CENPF, DPYSL4, OPN4, MBOAT2, ARHGEF39, CD80, DYNC1I1, KIF18B, ANLN, NKAIN2, DEPDC5, CUL7, H2AC20,
BRD8, SNRNP40, ANO5, CDT1, SUV39H1, DOK5, GLRX, ZFAND1, VRK1, EYA4, G3BP1, SSBP3, DTYMK, EZH2, IKZF2, MYG1, NCAPG2, ERI1, CEP57L1, GLIS3, TCAF1, HMGN1, RBP1, TIMM50, CTCF,
TENM3, ARL15, CDK4, CDCA7, CLMN, LRP8, DCLK2, BARD1, TRIP13, YBX1, DCLK3, CTNNAL1, ESPL1, TPX2, PTPRD, GDF11, PLK1, HROB, SCAF11, KIF14, UNG, POLA1, H3-3B, NKX6-1, ATAD5,
MCM10, CCNJL, CENPN, CASP7, P2RX7, AURKA, ITPR2, SMC4, ETS2, PMF1, NUDT12, MAP3K20, CPAP, RNF122, XKR5, COL7A1, SMARCC1, MYO18A, CNKSR3, GPBAR1, PDCD4, NUP107, NCAPH2, KNSTRN, FAM111A,
DPF1, EFTUD2, PDE5A, CEP78, RGMA, PDZD4, LAD1, TUBGCP2, CEMIP, ARHGAP28, TNFRSF21, RCC2, KLHL27, FGL2, TUBA1B, GLOD4, PCDHA9, HPF1, TET1, UBALD2, MGAT4A, SLC39A8, MMP15, ADGRL1, TTF2,
DAPK1, DNAJC9, SNN, SORD, NPNT, MACROH2A2, ZIC4, KCTD12, PCDH7, CASTOR2, CEP128, PTPRE, CDC20, BIRC5, RASL12, SGIP1, ZNF706, OGN, TUBA1A, ANGPT2, IGFBP2, COBL, NCAPG, KCNMB1, FANCI,
NEIL3, GSTCD, CIAPIN1, LIMD2, BLMH, FNDC10, FANCA, TBX2, BCL7A, HMGB3, FGFR2, BBX, NOL6, TMEM151B, ANTXR1, BCKDK, MYO1B, MFAP2, ITGA3, PUF60, PIK3R3, HNRNPC, ZDHHC6, APOBEC3H, TMEM201,
IGLON5, GPX7, TCF19, SAXO6, H2AZ1, ATRNL1, FBXO21, JAK3, SAP130, CNOT10, CHD1L, KNTC1, POPDC1, HELLS, STARD4, C1QL1, TRIM37, DSCC1, TCOF1, DUSP9, METTL9, PERP, ZDHHC15, TOP1MT, PITPNC1,
CPN1, JARID2, CDH17, LMNB2, VIT, RFC4, MAD2L1, DUSP14, CAND2, CDK5RAP2, RIMS1, PHYHIP, PIK3C2B, ROBO1, PKMYT1, ANGPT1, FNDC4, PFAS, SULF2, USP49, RPS7, FANCM, TLR3, NIPAL4, UHRF1,
CDS1, CAMK2A, MRPL16, RPA2, SMARCA5, EVC, ZNF618, CENPH, HCAR1, DIAPH3, RAD54B, ZC3H7B, SIAE, DHFR, PDGFD, SMARCD1, CTPS1, AMER2, SCX, FBN2, DMRTA2, SAMD1, GPR20, PLPP3, CHAF1A,
PALB2, VARS2, TSPOAP1, LHFPL1, KARS1, CELSR2, CRLF1, NUP133, SIRPA, ACO2, COL19A1, FBLN1, DRC2, WDR62, KSR1, TANGO6, EGFR, NUSAP1, AGGF1, SIVA1, RFC3, GAB1, RAD21, MSH6, RECQL4,
ASPM, ARHGDIB, PCSK9, TMEM132A, STOML2, ALAD, ANKRD33B, SOBP, TEDC1, TMEM121, CEP295, SORT1, HNRNPA1, PRICKLE1, PRPF19, RBL1, DCK, ZC3HAV1, KIRREL1, WDR17, CDC26, CC2D2A, CMKLR1, NFIB, RPL8,
BNIP3L, MCM5, TUBG1, SGO1, NUP155, MRPS6, SIRAL2, TSPAN18, PRKDC, CDC7, DEPDC1, ARHGAP18, BCL3, TSC22D1, HAUS4, PAXBP1, PLEKHA7, H1-2, NOP10, AURKB, E2F2, IRS1, CKAP2, ASH2L, PARN,
PDPN, PLK4, E2F1, SLC22A23, LRRC40, ENKD1, FXYD1, CDCA5, TNRC6B, THSD4, HUNK, FBXO10, ABHD10, NCAPH, EPB41L4A, BEND5, MTBP, ADSL, TK1, CNTNAP4, E2F7, RFC1, MCM4, ACP6, BCL2L12,
TIMM8A, ILF2, CMKLR2, NRGN, GLI3, S1PR1, WNT5B, GRB10, AKR1B1, LLGL1, PKHD1, RBL2, DDX39B, SELENOH, RASL11A, ANK3, UBTF, RBBP8, BMP4, PASK, PTK7, TRA2B, MCM8, NSG1, FANCG,
CAMK4, MDC1, TACSTD2, PMS1, MAPK11, MAP3K9, NMRAL1, DNA2, HLCS, C2CD3, NETO2, NHERF2, EBF2, NCAPD3, NCAPD2, SLC6A17, PAX2, MRPL18, TACC3, KIF2C, PRMT1, SLC7A11, HNF1B, ZBTB7C, NT5C3B,
CSTF2, CCNB2, RNF157, RNASEH2A, GCAT, PAG1, ALMS1, PSMG1, DPY30, ALG13, SLC20A2, UNC13A, B3GNT5, CFAP70, EEPD1, H3C13, SUMO2, CEP131, PRPS2, CSRNP2, DPP4, LIN9, RAD18, ESCO2, C1orf159,
AMOT, ADAMTS5, FZD6, RAD50, CLSTN1, PMM1, DEK, LRR1, ARHGEF16, ZIC1, MAST3, LSM3, CACNA1H, GAS1, CBX1, MVD, BRCA2, CLSPN, MYO18B, AP2M1, LIG1, ADGRG1, LSM5, LZTS3, FAM3C,
FEN1, DKK3, FBF1, GEMIN8, TP53BP1, WDFY3, GJD3, CDKN1B, TDP1, GMNN, SPAG5, GPER1, VANGL2, ZMYM3, RIPK4, CDCA8, WDR90, DCTPP1, CYP1B1, CARNS1, TCEAL3, SOCS3, DCAKD, RASSF5, TRIM28,
KLHL23, USP37, CXXC5, NEMP2, TTLL12, MEST, NAA10, RFC5, DCTD, GTSE1, UNK, ZCCHC18, RAI14, ZWILCH, TMEM94, PRKCI, SORCS2, C2CD5, APRT, DOC2B, CPLANE1, SLC1A1, HACD3, GPRC5C, HAUS6,
SLC11A2, TRERF1, TMPO, RFWD3, CDH3, PBX3, ROR2, ACSL3, CYSLTR1, PPIH, IFRD2, PRR11, FIGNL1, AIF1L, SBSN, LRP2, FADS2, CENPI, POLQ, NUDT1, SP1, DACH1, PPFIA4, UNC13C, TMEM97,
CBY1, GBX2, SRSF7, SYNE2, ZNF395, PRPSAP2, TBC1D9, PRPF31, H2AC25, TIAM1, ECHDC3, CDC5L, SNX5, CEP192, METTL8, HDAC6, PSMG2, MEAK7, LARP7, RALGPS1, POLE2, SMC3, EXOSC8, CERK, NSMCE4A,
LMNB1, JPT1, IDH2, RAD51B, SEMA6D, PTPN13, FLT1, SINHCAF, CBX4, ADAMTS9, H2AZ2, POFUT3, PRKD3, RTN1, PARP1, THEM6, HSPA1A, DCAF15, ELP3, EXOSC2, SEC14L1, SNTG1, BCL9, C16orf90, RAB27A,
RACGAP1, CPSF1, BUB3, SMS, KCTD15, HAT1, CHTF18, CROCC, TNMD, WNK4, DYRK1B, LSM2, SEMA3E, HJURP, ACTL6A, ITPA, PKDCC, CASP3, CCNB1, PREPL, ATAD2, RAD51AP1, BZW2, LSP1, TFDP1,
NEK2, ANO3, MSANTD2, MAPDA, MIS18BP1, MSH3, ROBO2, MRPL13, LRRC8D, CDC25C, PHF5A, AAAS, TRRAP, PARD3, CCP110, ARSI, TBC1D31, MTHFD1, ORC6, TIPIN, PSD3, KIAA1217, THSD7A, CAD, ECT2,
HERC6, KLF11, MARCKSL1, AGAP1, LHFPL2, SMIM3, PHC1, BANF1, PBDC1, ARL6IP6, TMEM39B, INTS7, NME4, KAZN, PLSCR2, CDK1, WNT16, NUF2, SCUBE3, DENND2B, SEPHS1, RNF43, CTC1, CPNE1, ZBED3,
RTEL1, RAD51, DDX52, CLCN5, FADS1, RIMS2, SEC16B, NUDCD2, PCDHB15, GINS2, EFCAB3, KIF11, PIMREG, ARAP2, MEGF6, BBS2, TSPAN6, TINAGL1, FAM124A, MPHOSPH9, CKS1B, BLM, POLD2, MMS22L, FGFR3,
PHGDH, CLIP4, CASP8AP2, TUBGCP3, GCHFR, PSIP1, CTNND2, BCL2L11, WDR6, NPEPL1, EIF4B, MAD1L1, H1-5, PROKR1, DSN1, ADAMTS4, ITIH2, ZMYND8, SCARA3, ACVR2B, TOPBP1, MGLL, FSD1, SHKBP1, POU6F1,
UBASH3B, ATP13A2, CYBA
